# GSE143782 7 V 11 CALCITRIOL HUMAN

Organism: Homo sapiens
Source: Enrichr library RummaGEO DrugPerturbations 2025
Set type: genes differentially expressed after treatment with a drug or compound
Resource: https://rummageo.com/

Up-regulated or higher (530):
A2ML1, ADCY8, AHCY, AKNAD1, ALOX15, ANKRD10, ANKRD13B, ANKRD27, ANP32B, AOC3, AP5Z1, APBA3, ARHGEF19, ARHGEF25, ART5, ASIC1, ASPNAT, ASTL, ATG9B, ATP1B3, ATP5MF, ATP5MJ, ATP5PD, ATRAID, AUP1,
AURKA, AXIN2, BCL11A, BCL2L12, BNIP1, BOD1, BTN3A1, BTN3A2, BUD23, BUD31, BZW2, C1GALT1C1L, C1orf35, C4orf54, C8orf44-SGK3, CACHD1, CAPN6, CARD8, CATIP, CBX2, CCHCR1, CCNI, CCR3, CD19, CD247,
CDC26, CDK5, CDK5RAP1, CDYL, CELSR3, CENPA, CEP95, CERS4, CFAP68, CGREF1, CHCHD2, CHCHD6, CHRM1, CHST13, CLPSL2, CMC4, COL26A1, COL28A1, COL5A1, COLEC11, COMMD3-BMI1, COPS5, CORO7-PAM16, COX6C, COX7B,
CPAP, CPNE7, CPSF1, CRLF1, CSNK2B, CST1, CST2, CTNNBL1, CUTA, CYTIP, DACH1, DAXX, DAZAP1, DDN, DDX27, DDX43, DEFA5, DGKK, DGUOK, DHRS2, DLGAP3, DLL1, DLX6, DMRTC1B, DNAH17,
DNAJC15, DNAJC7, DNM3, DNMT3L, DOCK11, DPEP1, DPH5, DRD2, DUSP9, E2F5, EEF1B2, EEF1D, EIF3G, EIF3K, EIF4A3, EIF6, ELOC, ELOVL5, EMID1, ESRRA, EXOSC1, EXOSC7, F13A1, FAM171A2, FAM78B,
FAM89A, FAU, FBLN2, FBXL6, FGB, FGFR1, FLT3LG, FMC1-LUC7L2, FMNL3, FRAT2, FSD1, FTL, FUNDC2, GADD45GIP1, GBX2, GDPD5, GET4, GFRA3, GGH, GIGYF1, GLIPR1, GNB1L, GNG4, GNL1, GPN1,
GPSM2, GRIN2D, GRINA, GRK1, GTF2IRD1, GTF3A, GXYLT2, H1-4, HAUS5, HCAR1, HDAC3, HDGF, HES6, HES7, HEY2, HIP1, HJURP, HLA-DRB3, HLA-E, HNRNPA1L3, HNRNPC, HOXA11, HOXB3, HOXB8, HOXC12,
HOXC13, HSP90AB1, HTRA2, ICA1, ID1, ID4, IFRD1, IL36G, ILF3, IPO5, IRX4, ISM2, ISY1-RAB43, ITGA9, ITIH5, IZUMO1, KAT8, KCNA3, KCNAB2, KCNJ14, KCNK9, KCTD20, KHDC4, KHK, KIF19,
KIF22, KIZ, KLK15, KLK8, KLKB1, KLRC3, KRT23, KRT32, KRT36, KRT37, KRT38, KRT83, LAPTM4B, LARGE2, LDLRAD3, LEF1, LGR6, LHFPL7, LIN9, LMOD1, LRRC32, LSM2, LSM4, LSM7, LSM8,
LY6G6F, LYPD6B, MAF1, MAGEA9B, MAGEB17, MAP3K7CL, MAP3K8, MAPK12, MAPT, MED30, MEIOSIN, MEST, MFAP2, MIX23, MKRN2, MLLT6, MLXIPL, MMP11, MRPL11, MRPL21, MRPL37, MRPL40, MRPL45, MRPL52, MRPL9,
MRPS18B, MRPS21, MRPS24, MRPS31, MRPS9, MSTO1, MSX2, MUCL1, MX2, MXD3, MYH7B, MYLIP, MYRIP, MZT2A, NABP2, NANOS3, NAT14, NAT9, NCBP2AS2, NCR3LG1, NDUFA1, NDUFA10, NDUFA11, NDUFA3, NDUFAF7,
NDUFB11, NDUFB8, NDUFB9, NDUFV1, NECAB3, NEK3, NELFE, NEUROG2, NFE2, NFKBIL1, NGDN, NKAP, NKD1, NKD2, NLE1, NME2, NOD2, NODAL, NONO, NPM1, NPM3, NPNT, NRTN, NSMCE4A, NT5DC2,
NT5M, NTHL1, NTMT2, NXF2B, NXPH3, OBSCN, OOEP, OPLAH, ORM2, OSR2, OTX1, OXLD1, PAFAH1B3, PAH, PALD1, PARP10, PBX2, PCBD1, PCDHB14, PCGF1, PCID2, PCOLCE2, PDE8B, PDHA1, PET100,
PFDN2, PFDN4, PGC, PGF, PIGU, PITX1, PITX2, PIWIL1, PKN3, PLAC1, PLCG1, PLEKHA2, PLEKHA4, PLEKHB1, PLTP, PNN, POLD1, POLR1H, POLR2I, POLR2J2, PORCN, PPFIA3, PPIH, PPOX, PPP2R3B,
PPP2R5D, PRELID1, PRICKLE3, PRMT1, PRR36, PRSS41, PRSS55, PSMA2, PSMA7, PSMB3, PSMB7, PTCD1, PTP4A3, PTTG1, RAB3IL1, RALY, RAMP2, RAPGEF4, RASIP1, RBAK-RBAKDN, RBFOX3, RBIS, RBMX2, REX1BD, RFNG,
RFXANK, RGL2, RGS14, RGS16, RHEBL1, RHOXF1, RIIAD1, RIPPLY1, RNF113A, RNF5, ROMO1, RP9, RPA4, RPIA, RPL14, RPL15, RPL30, RPL35, RPL36A, RPL37, RPL39, RPP21, RPS10, RPS14, RPS18,
RPS20, RPS27A, RPS6, RSL1D1, RTF2, RUBCNL, RUNX2, RUNX3, S100A4, S100A7, S1PR2, SBSPON, SCML2, SCX, SELENOH, SEM1, SEMA3A, SEPTIN6, SERPINH1, SET, SH2B2, SH2D2A, SHFL, SIM2, SLC25A26,
SLC27A5, SLC29A1, SLC2A1, SLC30A3, SLC43A1, SLC4A2, SLC52A2, SLC6A20, SLCO1B3-SLCO1B7, SLCO1C1, SMOC2, SMTNL2, SMYD5, SNRPD2, SNRPF, SNTA1, SOX2, SP5, SPAAR, SPATC1, SPMIP4, SPTBN4, SRD5A1, SRPX2, SS18L2,
SSBP4, SSRP1, STK31, STOML2, STX10, SUCLA2, SUN3, SUPT3H, SV2A, SVOPL, SYNGAP1, SYNGR1, TAF10, TAF6, TATDN1, TBKBP1, TBX3, TCF7L1, TDRD3, TFAP2A, TGIF2-RAB5IF, TH, THAP4, THEM6, TIMM17B,
TIMM50, TM9SF4, TMA7, TMEM255B, TMPRSS13, TMPRSS5, TOMM7, TOP1MT, TPGS1, TPM2, TPX2, TRAF5, TRIM27, TRIM71, TRPM2, TSEN2, TSPAN6, TSPEAR, TTC32, TUBB2B, TXLNB, UBE2C, UBE2S, UBE2Z, UBXN1,
UIMC1, UPF3A, UQCRHL, URGCP-MRPS24, USP25, VASH2, VPS72, VWA2, WDR86, WFDC8, WIF1, WIPI2, WNT11, YBX1, YDJC, ZC3H3, ZCCHC7, ZFTRAF1, ZHX1-C8orf76, ZNF200, ZNF251, ZNF296, ZNF358, ZNF496, ZNF579,
ZNF695, ZNF74, ZNF768, ZNF775, ZNF850

Down-regulated or lower (849):
AADAC, ABAT, ABCA10, ABCA12, ABCA3, ABCD3, ABHD3, ACAP2, ACHE, ACO1, ACTA2, ACTN1, ACTR2, ADA2, ADAM9, ADAMTS9, ADCY9, ADGRG6, ADHFE1, ADTRP, AEBP2, AGL, AGPS, AGR3, AHCYL2,
AHNAK2, AKAP12, AKAP3, ALDH1L1, ALDH3A2, ALDH3B1, ALDH4A1, ALDOB, ALG10B, AMOT, AMPD3, AMT, ANK1, ANKFY1, ANO5, ANXA2, ANXA5, ANXA8L1, AP1B1, APBB1, ARB2A, ARHGAP24, ARHGAP29, ARK2C, ARL15,
ARMCX2, ARPP19, ARSD, ASCC3, ASH1L, ASPHD2, ATG5, ATL3, ATOSA, ATP13A3, ATP1B1, ATP2A2, ATP2C1, ATP6V0D1, ATP8A1, ATP8B2, ATRN, ATXN7L3B, AXL, B3GALT5, B3GNT3, B3GNT7, B4GALT6, BACE2, BAZ2B,
BCL2L10, BDH1, BEX2, BEX4, BHLHE41, BICD1, BIRC3, BLNK, BLOC1S6, BMERB1, BMP2K, BMPR2, BNIP3, BROX, BTBD10, BTBD3, BTBD7, BTBD9, C11orf24, C1orf116, C1RL, C2CD4A, C4BPB, C5orf24, C5orf46,
C6orf120, C6orf132, C8orf48, CA5A, CAB39, CABLES1, CAMKK2, CAMSAP2, CANT1, CAPN2, CAPRIN2, CAPZA1, CAV2, CCDC68, CCDC85A, CCDC91, CCL28, CCND2, CCNYL1, CCPG1, CCRL2, CD109, CD1D, CD302, CD55,
CD59, CD70, CD96, CDC42EP2, CDC50A, CDC50B, CDKN2B, CDR2L, CDS2, CELSR1, CEP126, CEP15, CEP192, CEP290, CERT1, CFAP300, CFAP44, CFLAR, CGGBP1, CHD9, CHEK2, CHKA, CHMP2B, CHST3, CHST8,
CITED2, CKAP4, CLCA4, CLCF1, CLDN10, CLDN23, CLDN6, CLIC4, CLIP1, CMPK1, CNKSR3, CNTN3, COL18A1, COL4A1, COL4A2, CORO1C, COTL1, CPM, CPNE8, CPQ, CRADD, CRK, CRYBG1, CSRP1, CTSE,
CTSO, CTTNBP2NL, CYB5D2, CYBB, CYFIP1, CYP4F11, DAAM1, DAPP1, DCDC2B, DCPH1, DDAH1, DDX3X, DDX60L, DHCR24, DHRS9, DICER1, DIPK2A, DIRAS3, DKK1, DMRTA1, DMXL1, DNAH8, DNAI3, DNAJB14, DNAJC16,
DNALI1, DOCK5, DPP8, DPYD, DRC10, DST, DTWD2, DUS4L-BCAP29, DUSP4, DYNC1LI2, DYNLT3, DYNLT4, EDA2R, EDEM3, EDIL3, EDN1, EEA1, EEIG1, EFHC2, EFNA5, EGR3, EID1, EIF4G2, ELMOD2, ELOVL4,
EMC1, ENC1, ENPP3, ENSA, ENTREP1, ENTREP2, EP300, EPB41L4A, EPHX3, ERI1, ETFBKMT, ETFDH, ETS1, EVI5, EVI5L, EXOC6B, F2R, F5, FAM110B, FAM120B, FAM135A, FAM174B, FAM20C, FAM222B, FAM90A24,
FAR1, FARP2, FASN, FBLIM1, FBP1, FBXL17, FBXO3, FCHO2, FER, FGD4, FGF13, FGF14, FGL2, FHL2, FKBP1A, FKTN, FNIP2, FOXJ1, FPGT-TNNI3K, FRMD6, FRS2, FRYL, FUCA1, FYCO1, FZD6,
FZD9, GABPA, GALNT1, GALNT8, GAMT, GASK1B, GDF15, GJA3, GJA9, GJB4, GLI2, GLI3, GLRB, GLTP, GLYR1, GMFB, GNAQ, GNG10, GNPTAB, GOLGA8N, GOLGB1, GOLM2, GOPC, GPER1, GPR27,
GPR87, GRM5, GSKIP, GSTA2, GSTM2, GTF2H5, GXYLT1, HCFC2, HCN4, HDGFL3, HECTD1, HES2, HIF1A, HIGD1A, HIVEP3, HOMER2, HOXB13, HOXD3, HOXD4, HOXD8, HOXD9, HS3ST1, HSPA1A, HSPA2, HSPB6,
IBTK, ICAM2, IFI16, IFI27, IFNAR1, IFNGR1, IGFL2, IL18R1, IL1R1, IL1RN, IL6ST, IL7, IMPACT, INA, INKA2, INTS10, INTS9, IRAK3, IRS1, ITFG1, ITFG2, ITGA1, ITGA2, ITGA3, ITGA6,
ITGAV, ITGB1, ITGB2, IYD, JCAD, KATNBL1, KBTBD12, KCTD21, KIAA0232, KIAA0930, KIF13A, KIF16B, KIF1B, KITLG, KLF5, KLF9, KLHDC7A, KLHL13, KLHL25, KLHL34, KLK10, KLK11, KLK13, KLK14, KRABD1,
KRABD3, KRT6C, KRT7, KRT79, KRT8, LAMA4, LAMC2, LCN2, LGALS3BP, LGR4, LIF, LIN7C, LINC02798, LINGO4, LIPH, LMO4, LNPEP, LNPK, LONP2, LONRF2, LPAR1, LPGAT1, LRP11, LRRC57, LXN,
LYNX1, LYRM9, LZIC, MACF1, MACIR, MACROD2, MAGED4, MAGED4B, MAGI3, MAMDC2, MAMLD1, MAN2B2, MANEA, MANSC1, MAOB, MAP2K3, MAP2K4, MAP3K2, MAP9, MAPK11, MARVELD2, MBNL1, MCMDC2, MDFIC, MDM2,
MECOM, MFHAS1, MFSD6L, MIA3, MICAL2, MICAL3, MIEF2, MINDY1, MINDY3, MINPP1, MIPOL1, MLPH, MMAA, MMP1, MMP10, MMP7, MOB3A, MOB3B, MOCS2, MON2, MPDU1, MPPE1, MRC2, MRTFA, MSLN,
MSN, MSRA, MTMR10, MTMR9, MTUS1, MUC1, MUC12, MUC16, MUC17, MUC2, MUC4, MUC5AC, MXRA8, MYH10, MYO5C, MYO9A, MYOF, MYORG, MYRFL, NAALAD2, NALF2, NAPEPLD, NBPF1, NCKAP1, NCOA4,
NDN, NDP, NECAP1, NECTIN3, NEFL, NEK7, NETO2, NFE2L2, NFIB, NIPAL1, NLRP2, NME5, NMNAT2, NMUR2, NPAS1, NPDC1, NPPB, NR3C2, NRGN, NRSN2, NSFL1C, NT5C2, NT5E, NUAK1, NUDT11,
NUDT4, NUS1, NUTM2B, NXPE2, OLFM4, OR2B11, ORMDL2, OTOP3, OTUD4, OXCT1, PADI2, PAFAH1B2, PAFAH2, PALM2AKAP2, PARP11, PARVA, PCDH1, PCDHGA10, PCDHGB4, PCDHGB5, PCSK5, PDE6B, PDZK1IP1, PELI2, PF4,
PFKFB2, PGCKA1, PGGT1B, PHLDA3, PHLDB2, PHYHD1, PI3, PIGN, PIGR, PITPNA, PITPNM3, PITRM1, PKN2, PLA2G4A, PLAGL1, PLCL2, PLEC, PLEKHA6, PLXNA2, PMEL, PNPLA8, POTEC, POTEF, PPIP5K1, PPP1R14C,
PPP3CA, PPP3CB, PPP4R1, PRAC1, PRAC2, PRDM1, PRDM2, PRG2, PRKAA1, PRKAR1A, PRKN, PRKX, PRMT2, PRMT2IP, PROC, PROM2, PRR29, PRRG4, PRSS2, PSD3, PSMA7, PSTPIP1, PTAFR, PTCHD4, PTER,
PTP4A1, PTPN21, PTPRM, PTPRU, PUDP, PURA, PYGB, PYROXD1, RAB14, RAB21, RAB27B, RAB32, RAB34, RAB38, RAB3B, RAB8A, RABEP1, RAD50, RAMAC, RASEF, RASSF2, RASSF6, RBL1, RBM46, RDH5,
REEP3, REEP5, REG4, RELCH, RELL1, REST, RETREG1, RFX4, RFX7, RHBDL2, RIC8B, RIPK2, RNF141, RNF150, RPE65, RPS27L, RRBP1, RRM2B, RSPH1, RSPH3, RTN4, RTP4, RUFY4, SCAF11, SCAMP1,
SCARA3, SCOC, SCYL2, SDC2, SEC14L2, SEC22B, SECISBP2L, SEL1L, SEMA3C, SENP8, SERPINA1, SERPINA3, SERPINB2, SERPINB5, SERPINB7, SERTAD4, SESN1, SETBP1, SETD7, SFMBT2, SGIP1, SGMS2, SH2D1B, SH3BGRL, SH3D19,
SH3GL2, SH3RF1, SH3YL1, SHOC2, SHROOM3, SIAE, SIPA1L2, SLC10A6, SLC17A5, SLC17A8, SLC1A1, SLC25A24, SLC25A34, SLC26A4, SLC26A5, SLC28A3, SLC2A10, SLC2A13, SLC30A1, SLC30A7, SLC35A1, SLC35F5, SLC38A1, SLC38A3, SLC40A1,
SLC45A1, SLC46A3, SLC4A3, SLC5A3, SLC60A1, SLC8B1, SLC9A2, SLFN12, SLK, SMAD2, SMAD3, SMAD5, SMC5, SMCHD1, SMIM10L2B, SNAI2, SNAP23, SNED1, SNX7, SOCS6, SORBS2, SOS2, SOX21, SP140L, SP8,
SPACA6, SPATA18, SPCS3, SPDEF, SPG11, SPINK13, SPINK5, SPON1, SPTB, SQOR, SREK1, SREK1IP1, SRGAP1, SS18, SSTR1, ST6GALNAC1, STEAP2, STXBP5, SULT1E1, SVIL, SYNJ2BP, SYT9, TACR1, TAGAP, TAPT1,
TAX1BP3, TBL1XR1, TCN1, TDG, TDRP, TECPR1, TEP1, TGFA, THBD, THSD7A, TIAM2, TJP1, TK2, TLCD2, TLCD4, TLNRD1, TLR1, TLR4, TLR5, TM7SF3, TMED7, TMEM131, TMEM132B, TMEM144, TMEM167A,
TMEM170A, TMEM181, TMEM200B, TMEM220, TMEM35A, TMEM50B, TMEM71, TMEM87B, TMOD2, TMOD3, TMSB15C, TMTC3, TNFRSF12A, TNFRSF21, TNFSF10, TNFSF13, TNFSF4, TNNI1, TNPO1, TNS1, TOB1, TRAPPC8, TREH, TRIM22, TRIM68,
TRNP1, TRPC1, TSLIG3B, TSPAN1, TSPAN8, TSPYL1, TTC6, TTC9, TTR, TUBB6, TUBB8B, TUSC1, TUSC3, TWSG1, UBASH3B, UBE2G1, UBE3A, UBE4A, UGT1A10, UGT2A3, UGT2B15, UHMK1, ULK2, UNC119B, USP15,
USP17L7, UTRN, VAV1, VEZT, VGLL3, VNN1, VPS13D, VPS16, VPS18, VPS35L, VPS36, VPS4B, VPS53, VSIG1, VSIG2, VSTM5, VWA5A, WASHC4, WBP1L, WFDC12, WFDC5, WNT7A, WNT9A, WSCD1, WTAP,
XDH, YES1, ZBTB41, ZBTB42, ZBTB8A, ZC3H12C, ZCCHC2, ZFAND6, ZG16B, ZMAT3, ZMYND15, ZNF185, ZNF229, ZNF300, ZNF334, ZNF407, ZNF454, ZNF462, ZNF543, ZNF654, ZNF655, ZNF662, ZSCAN23, ZZEF1

Study: GSE143782
